# KCNN4 knockdown 96h A549

Organism: Homo sapiens
Source: Enrichr library L1000 Kinase and GPCR Perturbations
Set type: genes differentially expressed after knockdown, knockout, mutation or overexpression of the named gene
Resource: https://clue.io/

Up-regulated or higher (300):
AAR2, ABCD2, ABO, ACADL, ACTR8, ADCY9, ADGRG3, AKAP17A, ANAPC2, ANGEL1, ANGPTL7, ANKRD1, ASMTL-AS1, ATP11A, AURKC, AVPR1B, BCAP29, BCO1, BMP6, BMPR2, BPY2, BTN2A1, C22orf31, CA5BP1, CALCA,
CAMKK2, CCAR2, CCDC40, CCHCR1, CCZ1, CDO1, CFH, CHRNB3, CHRND, CHTOP, CKAP4, COLQ, COQ8A, COQ8B, CROCC, CSNK1D, CTRL, CXXC1, DDI2, DDR1-DT, DDX51, DDX56, DEF6, DGKG, DLK2,
DMXL2, DOCK5, DUS4L, DUT, DUX4L8, EEA1, EIF4G1, ELOA, ENTPD7, ETS1, EWSR1, F2RL2, FAAP100, FAM120C, FAM124B, FAM182B, FAM66D, FAR2, FBN2, FER1L4, FLII, FOLH1, FRMD4A, FRMPD1, FSCN2,
FUBP1, GART, GBP2, GC, GDF15, GFRA3, GHITM, GLP2R, GLRA1, GLTP, GNAI3, GNL3LP1, GPR15, GPR4, GPR45, GRM8, GUF1, GYG1, H2BC11, HDAC6, HERC2P3, HIF3A, HLA-B, HLA-DRB4, HLA-G,
HMGCS1, HMOX2, HNRNPH1, HNRNPM, HOXA5, HOXA7, HPS6, HSD17B1, HSPA12A, IDUA, IFNB1, IKBKG, IMPG2, ISG20L2, KCNA10, KCNF1, KCNG1, KIAA0319L, KIF25, KIF25-AS1, KLHL29, KNOP1, KRT35, KRT8, KRT8P12,
LDHA, LMAN2, LMF2, LOC100129648, LOC100130331, LOC100130741, LOC100134713, LOC644450, LRRC3, LRRC42, LRRC8B, LTB, MAP4, MAPK8, MBL1P, MBTD1, MCM3AP, MED18, MEG3, MEOX2, MINDY2, MMADHC, MMP27, MOCS3, MOK,
MRM1, MRPL16, MRPS11, MRTFA, MST1, MTM1, MTNR1A, MTUS1, MTUS2, MUC6, MYCNOS, MYL5, MYL9, MZF1, N4BP2L2-IT2, NAP1L4, NAT8B, NCF4, NDFIP1, NEU2, NF2, NOL7, NOP14-AS1, NOP2, NT5DC2,
NUDT6, NUDT7, OBSL1, ODC1, ONECUT1, OR10C1, OR2B6, ORC5, OTUD7B, PCDHA5, PCDHGA8, PDCD6, PHF14, PKNOX1, PLCE1, PLEKHA6, PLXNA2, PMAIP1, PMS2P2, PNO1, PNPLA2, POFUT2, POLR2J4, POLR2L, POM121,
POU4F3, PPP2CB, PPRC1, PRDM10, PRDM13, PRX, PSMA5, PSMB10, PSMD11, PSMD12, PTMS, PTPN21, PTPN6, PTPRN2, PXMP4, QKI, QTGAL, RASSF4, RAX, RBL2, RBM12B, RBM19, RINT1, RP2, RPL7,
RPLP2, RPS14P3, RPS16, RPS21, RPS9, RRP12, RTN1, SCAND2P, SCIN, SEMA6A, SEPTIN9, SERHL2, SH2B1, SHH, SIRAL2, SLC14A2, SLC22A7, SLC2A3, SLC39A9, SLC6A11, SMIM7, SNAP91, SNRPA1, SPIN1, SRP14,
SRP19, SRSF1, SRSF10, SRSF5, SSTR1, SSTR2, SSX1, ST8SIA3, STAU2, STS, SUN1, SUPT7L, SUZ12P1, TAS2R14, TBC1D30, TBL2, TCEAL1, TEDAR, TGFB2, TLR4, TMSB10, TRGV5, TRIO, TRPM3, TSPO2,
TSR1, TSSC4, TTLL12, TTLL5, TTLL7, TUT1, TXNIP, U2AF1, U2AF2, UCP1, ULK2, UPF1, VN1R1, VPS35, WRN, XPNPEP3, XPO4, ZFHX2, ZFP36L1, ZNF136, ZNF205-AS1, ZNF337, ZNF528, ZNF710, ZNF814

Down-regulated or lower (300):
PBX2, CCDC106, DPYSL2, STOML2, NPEPL1, COPS7B, TTC39A, ZMYM4, NIPBL, NECAB3, LRRC8E, FTH1P5, KDM4A, PUM3, MSH2, DNAJB5, ADCY10, EI24, USP47, SLC25A10, DDX47, RBM39, COX8A, MAD2L1BP, PDZRN3,
SP100, ANXA11, NTSR1, RND3, CTDNEP1, WDR18, CAMSAP1, LOC79999, CLEC2D, CWF19L1, DLG4, SEC22A, TTC33, C10orf88, PHOX2B, CDC14A, ABI2, SLC49A3, ARID5A, KCNQ4, GLP1R, GINS3, H2BC6, CORT, TRAPPC9,
POU6F1, IGF2R, SAV1, PPP1R26, TMEM74B, ENTPD2, ACOX3, CABP5, TNFRSF21, IKZF3, SAFB2, COL18A1, CD226, SMG6, CCR2, MECR, P4HA1, S100A6, F2R, NPTX2, ANXA2, SPTBN2, C1orf159, G6PD, CORO7,
IDH1, BRCC3, PIGQ, TMEM132A, ZCCHC14, AGO3, POLH, RFC4, ZNF205, ZNF35, ACP5, ARAP1, MED15, TTC27, CACTIN, GCDH, C19orf53, ZDHHC24, MATK, DNA2, EML3, HTR6, ACAP2, GSK3A, PSMG2,
PPP3CB, NUCKS1, NAA16, HHLA2, MPL, MAPK11, ATP5MC2, KLRD1, SHBG, RASA1, AGBL5, TIMP1, BCORL1, SLC35F6, PTPA, SMARCD1, USP15, PFN1, CHD3, LYPLA2, BAG6, LYPLA2P1, FZR1, MICU1, HAAO,
UBA6, ABHD2, CSNK1G2, SMYD3, PAX9, H2AC14, NTRK2, ZNF613, SLC38A1, SESN1, SAP130, RRAGB, EEF1A2, RFPL2, AMHR2, IL22, CACFD1, CRY2, SERGEF, CEP97, MINPP1, PRORP, SC5D, CPA4, CDK5,
IL3RA, CEMP1, ARMC6, MAPKAPK3, CEP170B, CENPM, APBB1, PAK4, ACRV1, PURA, METTL5, DPYSL4, ACADVL, MAPKAPK2, ZNF212, KHDRBS1, TRAPPC3, CIITA, SLIT3, KRT37, FIS1, SCGB1D2, SLC7A5, HDAC7, MTDH,
CBLB, PATZ1, SYT5, ICA1, ASCC1, ULBP1, PPIB, GP1BB, PTPRA, PICK1, PSD, WASHC4, MMP11, RABEP2, POLDIP3, PTPN9, TAOK2, CHRD, ADAM20, TDRD3, LOXL2, SNTB2, H2AC13, PTPRJ, POGLUT1,
CEP350, TRIM17, RPL41, PRPF40A, UBE2G1, BORA, TUBB3, ADAM15, PPP2R5A, USP5, TMPRSS11D, TNPO2, SREBF2, UNC93A, SNPH, BBS1, RAD51AP1, FOXRED2, THRA, ANXA13, S100G, TTTY14, TRAV8-3, CCN2, H2BC14,
ZNF76, DNASE1L1, TMEM135, SLC27A5, CCDC57, RPN1, SLC2A4RG, PEG10, PKLR, OAZ3, TMEM186, KRT81, SUN2, RGCC, CXCR6, KBTBD4, ENTPD6, CBX5, NRP2, MCM10, LSM12, ATG4B, ARPC3, SDC1, GJA1,
LOC100505650, CDCP1, LOC100127972, TPD52L1, VAV2, KAT8, CHAF1A, CSPP1, NAGPA, KCMF1, NPHS2, GLI1, NPHS1, PTGDR, SIPA1, PPP1R7, CBL, MPPED1, SCGB2A1, CNNM2, ADAMTS7, FAM168A, CACNG5, NDUFA9, ARIH1,
IGHG1, CCT5, PACSIN2, KCNJ13, ZYX, RPL23A, AGO1, CDK5RAP2, RCE1, SDHA, RNPEPL1, ADH7, HPCA, AGK, ZNF586, RBM4B, RXRB, CNOT1, SYMPK, RBM48, ALKBH4, TCTN3, ARID4B, MET, ZBTB7A
